GSE130956 0 V 1 ICARITIN HUMAN
Homo sapiens, Enrichr library RummaGEO DrugPerturbations 2025

Study: GSE130956
Set type: genes differentially expressed after treatment with a drug or compound
Resource: https://rummageo.com/

Up-regulated or higher (907):
A2M, A4GALT, AARS1, ABCA2, ABCA3, ABCC1, ABHD17C, ABL1, ABL2, ABR, ABTB2, ABTB3, ACTN1, ADAMTS1, ADGRE2, ADGRE5, ADGRF4, ADGRL4, ADM, ADM2, ADPRHL1, ADPRS, AFAP1L1, AFF2, AFF3,
AGAP1, AHNAK2, AHR, AK4, ALCAM, ALDH1L2, ALK, ALMS1, AMIGO2, ANGPTL4, ANKRD11, ANO1, ANO7, AP5B1, APLP1, APOBEC3F, AQP3, ARC, AREG, ARFGAP3, ARFGEF3, ARHGAP29, ARHGAP45, ARHGEF2, ARHGEF37,
ARID3A, ARID3B, ARID5A, ARL10, ARL4C, ARLN, ARRDC4, ASAP2, ASCL2, ASNS, ASS1, ATF3, ATF4, ATG9A, ATG9B, ATP2B1, ATP2B4, ATP9A, ATXN2L, ATXN7, AVPI1, AXIN1, AXL, B4GALT1, BAG3,
BAIAP2L1, BAIAP3, BCAT1, BCL6, BCOR, BDNF, BEND5, BEX2, BHLHE40, BHLHE41, BIRC3, BLCAP, BMAL1, BMP2, BMP6, BMP8B, BOC, BOK, BRAF, BRD1, BRD2, BRIP1, BTC, BTG1, C11orf86,
C14orf132, C1D, C2orf72, C3, CA9, CACNA1B, CAMK2N1, CAMSAP1, CAPN2, CARS1, CASTOR2, CBFA2T3, CCDC88C, CCL20, CCND2, CCNG2, CCNI, CCNJL, CD163L1, CD24, CD82, CDC42BPB, CDCP1, CDH13, CDH15,
CDKN2B, CDON, CDPF1, CDYL2, CEBPG, CELSR1, CEMIP, CEP164, CEP250, CHAC1, CHGB, CHIC2, CHRM3, CHRM4, CHRNA4, CHST1, CHST15, CHST3, CHSY1, CIART, CIC, CITED1, CITED2, CIZ1, CLCF1,
CLDN3, CLIP2, CLIP4, CLSTN1, CLU, CMIP, CNIH3, CNKSR2, CNKSR3, CNNM3, CNOT12, COL12A1, COL13A1, COL15A1, COL4A1, COL4A2, COL5A1, COL6A1, COL6A2, COL7A1, COXFA4L3, CP, CRABP2, CRAMP1, CREG2,
CRKL, CRTAC1, CRYBG3, CSNK1D, CSNK1E, CSRNP1, CST7, CTDNEP1, CXCL1, CXCL16, CXCL8, CYP1B1, CYSRT1, DBNDD1, DCAF10, DCBLD2, DDAH1, DDIT3, DDIT4, DDR1, DDX41, DEGS2, DENND1A, DENND3, DHX34,
DIPK2A, DKK1, DLGAP4, DMBT1, DMWD, DNAH11, DNAJB2, DNAJB9, DNAJC5, DNER, DOCK5, DOK3, DOK7, DPYSL4, DRAXIN, DSCAM, DSPP, DTNA, DUSP10, DUSP12, DUSP13A, DUSP15, DUSP3, DUSP4, DUSP5,
DUSP7, DYRK1B, DYRK3, ECE1, EEF1A2, EEF1AKMT3, EEIG1, EFNA3, EFNB2, EGFR, EGLN1, EGR1, EGR3, EHD1, EIF1, EIF1AD, ELL2, ELOVL4, EMP1, EN2, ENO2, ENTHD1, ENTPD7, EPAS1, EPB41L1,
EPHA4, EPHB3, ERG, ERN1, ERO1A, ERRFI1, ESM1, ESPN, ETS1, EXOC7, FAM107B, FAM117B, FAM131B, FAM20C, FAM234B, FAM3A, FAM43B, FAT1, FBRS, FBXL16, FBXL20, FBXO42, FEM1C, FERMT1, FGF7,
FGFR1, FGFR3, FGFRL1, FHIP1A, FHL2, FLII, FLNB, FLNC, FLRT2, FMN2, FMNL1, FN1, FOSB, FOSL2, FOXC2, FOXD1, FOXO3, FURIN, FZD1, G0S2, GADD45A, GADD45B, GALNS, GALNT18, GARS1,
GATA6, GBE1, GCC1, GDI1, GDNF, GFPT2, GFRA1, GFRA2, GLIS2, GLTP, GMNN, GNG4, GNPDA1, GPAT3, GPN2, GPR153, GPR158, GPRC5A, GPT2, GRAMD1B, GREM1, GREM2, GSE1, GTF2IRD2B, GYS1,
H2AC19, H2AC6, H2BC15, H2BC21, H2BC5, H4C15, HBA1, HBEGF, HCN2, HDAC9, HERPUD1, HIF1A, HIF1AN, HILPDA, HIVEP1, HIVEP2, HLA-A, HLA-B, HLA-C, HMGA2, HOMER1, HOMER3, HOOK2, HOXA13, HOXA4,
HPCAL1, HR, HSPA1A, HSPA1B, HSPA6, HSPG2, ICOSLG, IDS, IER2, IER3, IFFO2, IGFBP3, IGFBP5, IGLON5, IGSF9B, IKZF2, IL11, IL17RA, IL1A, IL1B, IL1R1, IL1RN, IL24, IL36B, IL4R,
IL6, INA, INHBA, INHBB, INSIG2, INSRR, IQSEC1, IRAK2, IRF1, IRF2BP2, IRF7, IRGQ, ISG20, ISLR2, ISM2, ITGA2, ITGA3, ITGA5, ITGA7, ITGAX, ITPKC, ITPR3, ITPRIP, JAG1, JAG2,
JARID2, JMJD6, JMY, JOSD1, JUN, KAT6B, KCNC1, KCNC3, KCNC4, KCNF1, KCNH1, KCNK6, KCNMA1, KCNN4, KCNQ5, KCTD11, KCTD5, KDM2A, KDM2B, KDM4B, KDM4C, KDM5B, KDM5C, KDM6B, KDM7A,
KHNYN, KIAA0040, KIAA1549, KISS1R, KLC3, KLF10, KLF11, KLF13, KLF4, KLF5, KLF7, KLHL21, KLHL42, KLK2, KMT2B, KRT18, KRT6A, KRT6B, KRT8, KRT80, KRT83, KRT86, L1CAM, LAMA4, LAMB3,
LANCL3, LAPTM5, LCN2, LFNG, LGALS8, LHX5, LIF, LIMCH1, LIMS1, LOC102724428, LOC102724560, LONRF3, LOX, LPIN2, LRP10, LRRC3, LRRC75B, LTBP1, LTBP3, MAFG, MAFK, MAML1, MAMLD1, MAP1B, MAP1LC3B,
MAP2K1, MAP3K9, MAP4K4, MAP6D1, MAPK7, MAPKAPK2, MAPT, MARCHF4, MAST4, MCL1, MDGA1, MECOM, MED13L, MEF2D, METRNL, MFGE8, MFHAS1, MGLL, MICAL2, MICALL1, MKNK2, MMAB, MMP1, MMP12, MMP3,
MN1, MOB3A, MT1X, MTHFD1L, MTHFD2, MUC5AC, MXD1, MXRA7, MYADM, MYCBP2, MYO1D, MYO5B, MYO9A, MYT1, N4BP3, NAMPT, NATD1, NBPF10, NCKIPSD, NCOA3, NDNF, NDRG1, NEFH, NEFL, NFIL3,
NFIX, NFKB2, NFKBIA, NFKBIZ, NGEF, NGFR, NKX3-1, NMNAT2, NOMO1, NOTCH3, NPAS2, NPC1, NPC2, NPTX1, NR1D1, NR3C1, NR4A1, NR4A2, NR4A3, NRG1, NRN1, NRP1, NT5E, NTRK2, NTSR1,
NUAK1, NUAK2, NUMB, NUMBL, NXN, OLFM1, OLFML2A, OPTN, P4HA2, PABPC4, PACS1, PAPPA, PAPSS2, PAQR5, PARP16, PARP6, PCDH1, PCK2, PCLO, PCNX1, PDE2A, PDE4C, PDE4DIP, PDGFB, PDK3,
PDPR, PDZD4, PER2, PERM1, PERP, PFKP, PHGDH, PHLDB2, PIP4K2C, PLAGL1, PLAGL2, PLAT, PLAUR, PLEC, PLEKHA8, PLEKHN1, PLIN2, PLXNA3, PLXNA4, PLXNB2, PMAIP1, PMEPA1, PNMA1, POLR2A, POLR3D,
POM121, POM121C, POU2F2, PPL, PPM1J, PPME1, PPP1R10, PPP1R15A, PPP1R18, PPP2R5B, PPP3CA, PPTC7, PRDM1, PRELID2, PRKAA2, PRKCA, PRKCH, PRMT2IP, PROX1, PRR5L, PRUNE2, PSD4, PTGES, PTGS2, PTHLH,
PTPRB, PTPRE, PTPRF, PTPRH, PTPRM, PTPRN, PTPRU, PTTG1IP, PTX3, PVR, PYGB, R3HCC1L, RAB11FIP5, RAB27B, RABGEF1, RAC2, RAP1GAP2, RAPH1, RARA, RASAL1, RASAL2, RASD1, RASD2, RBM47, RBPJ,
RCAN1, RCN1, RCOR1, RELA, RELB, RFFL, RGS3, RHOB, RIMKLA, RIOK3, RIPK4, RNASE4, RNASET2, RNF10, RNF122, RNF128, RNF144B, RNF149, RNF208, RNF227, RNF24, RORA, RRBP1, RSPH3, RSPO3,
RTL5, RTP5, RUNDC1, RUNX1, RUNX3, RYBP, S100A2, S1PR3, SACK1G, SACK1H, SALL1, SCUBE3, SDC4, SEC14L5, SEC16A, SEC24A, SEMA3A, SEMA4C, SEMA7A, SEPTIN3, SERINC2, SERPINB2, SERPINB8, SERPIND1, SERPINE1,
SERTAD1, SERTAD2, SERTM1, SESN2, SETBP1, SEZ6L2, SFMBT2, SFRP1, SGMS2, SH3BGRL3, SH3PXD2A, SH3RF1, SH3RF3, SH3TC2, SIAH2, SIPA1L1, SIRPB1, SKI, SLAMF9, SLC12A7, SLC14A1, SLC16A3, SLC16A6, SLC1A1, SLC1A4,
SLC1A5, SLC20A1, SLC22A23, SLC22A4, SLC25A37, SLC29A4, SLC2A1, SLC2A3, SLC35E1, SLC35E4, SLC35F3, SLC38A1, SLC39A14, SLC3A2, SLC41A1, SLC43A2, SLC44A2, SLC5A3, SLC6A17, SLC6A8, SLC6A9, SLC7A1, SLC7A11, SLC7A5, SLC8A2,
SLC9A1, SLC9A2, SLCO4A1, SLCO5A1, SLIT2, SLITRK6, SLTM, SMAD9, SMCR8, SMG5, SMG7, SMG9, SMOX, SMURF1, SMURF2, SNCB, SOCS5, SOD2, SOX13, SP8, SPNS1, SPOCK1, SPRED2, SPRED3, SPRY1,
SPRY2, SRGAP1, SRRM2, SRXN1, SSBP3, SSTR2, SSUH2, ST3GAL1, STAC, STC1, STC2, STIM1, STK35, STRA6, STX11, STX1A, SYNJ2, SYT1, SYT12, SYVN1, TAPBP, TBC1D20, TBC1D8, TBC1D9B, TBL1X,
TBL2, TBX21, TBX3, TCAF2, TENT4A, TENT5A, TET1, TFPI2, TFR2, TGFA, TGFB1, THBS1, THSD4, TIAM2, TICAM1, TIMP3, TINAGL1, TJAP1, TLCD3A, TLE3, TM9SF4, TMEM121B, TMEM127, TMEM145, TMEM158,
TMEM178B, TMEM184B, TMEM255B, TMEM268, TMEM45A, TMEM74B, TNFAIP2, TNFAIP3, TNFRSF10D, TNFRSF18, TNFRSF1B, TNFSF14, TNFSF8, TNIP1, TNNT1, TNRC6C, TOMM34, TOR4A, TP53, TREM1, TRIB3, TRIM25, TRIM47, TRIM62, TRIM8,
TRIOBP, TRPA1, TRPV4, TSC22D1, TSPAN5, TTC39C, UBE2O, UBN1, ULBP1, UNC5B, UNC5D, UPP1, USP11, USP36, USP37, USP48, VDR, VEGFA, VLDLR, WASF2, WDR45B, WIPF2, WLS, WNT7B, WNT9A,
XPO6, YARS1, YEATS2, YJU2B, ZBTB38, ZBTB7A, ZC3H12A, ZCCHC2, ZDBF2, ZDHHC18, ZDHHC9, ZER1, ZIC2, ZIM3, ZMIZ1, ZNF142, ZNF229, ZNF274, ZNF329, ZNF335, ZNF385A, ZNF395, ZNF470, ZNF592, ZNF697,
ZNF749, ZNF770, ZNF777, ZSWIM4, ZSWIM5, ZXDC, ZYX

Down-regulated or lower (805):
GPRC5B, PARK7, GNG2, WDR4, RPL10A, RFXANK, SEMA3E, PIGN, SCN2A, LONP2, SNX10, TMEM229B, CMC2, HSPA12A, MYLK, CDK5, NEU3, FOXRED2, NDUFA1, KIAA0930, CNPY2, PCDHGC3, HNRNPLL, RNASE1, CBX3,
XTBD1, SMOX, SNRPB, SNRNP40, CTSC, NOP16, CRYL1, COX14, HMGCR, DDX56, PDZD2, ARNT2, DDOST, CHEK2, SCMH1, NFATC2, GAS7, KREMEN1, RAPGEF5, RUVBL1, BCHE, B3GNT7, NUP85, PYDC1, RCCD1,
OIP5, IGF2BP3, DOCK10, CTPS1, HACD4, TNFRSF14, DCT, TMEM168, ATP6V0E2, FREM1, RPS27L, TUBB2A, PSMA5, SLC25A13, ADSL, UXT, DARS2, DYNLT1, TNS2, SPAG5, ANKRD50, FNBP1L, FADS2, CHL1, EDEM2,
ATP5F1B, ASAH1, COX5B, LOXL4, SELENBP1, SUV39H1, ATP6V1B2, HLA-DQB2, AARS2, CLDN11, CCT3, TUBG1, RPSA2, ELAC2, INCENP, LRR1, COCH, PFDN6, CA14, SGK3, PKP4, CDC25C, WNK4, UQCRFS1, CKS2,
TRAF4, COL1A2, EIF2B3, PSMC3, USP54, VCP, PSMB2, SLC35F1, CDK2AP1, KIRREL1, SS18L2, SEPTIN8, ATP5F1E, MAT2B, DMAC1, TPM2, GALNT11, NUP43, PRKCA, MOXD1, VIPR1, CCNA2, PDIA4, ACTR1A, RAPGEF4,
LRRC20, PNPO, SRSF3, GLI3, INPP4B, MRPS16, EGFL8, NHLRC3, KPNA2, POP5, AP1S1, GTSE1, CDC20, NNMT, B4GALT5, EEIG2, SYNPO2, TRAK1, SORCS1, CBR3, LANCL1, SRSF2, ALDH1B1, AURKB, SMARCD2,
BBS5, ZNHIT1, PEBP1, SNN, PBXIP1, AP3M2, UQCRH, HOXB6, TYW2, MBTPS1, ADI1, COQ8A, PRKD1, MAD2L1, TMTC4, PLK1, CDCA3, MYL9, POTEF, HLA-DRB4, RHOJ, CENPW, FSTL1, STEAP1B, EIF2AK4,
FGF12, TMPO, CENPA, TDRD7, EXTL3, HOXA5, MAPRE2, DIRAS1, WDR91, RNASEH2A, USP5, MBNL3, UBB, TCF7L1, ART3, FDPS, ARHGEF26, PRDX3, SLC13A3, UBE2C, NEDD8, NASP, RTF2, CDCA8, STMN1,
CYB561A3, PTPRZ1, NONO, FOCAD, POLR1A, TYRO3, SLC5A4, TRIM2, CYCS, CENPO, GSDMD, IL17D, GGH, KCNJ10, ARHGEF35, PTK7, SHMT1, ST6GAL1, RHOQ, LRRK2, CST1, SHCBP1, NME1, QPRT, DHTKD1,
CCNB2, GAB2, LMNB2, GCNT2, UROD, PJA1, ABCC2, SPC25, VARS1, COPS5, TACC3, TBC1D16, TPX2, HIBCH, SLC5A6, MYEF2, MRPS7, MMP15, MARCKSL1, SRI, ANK2, SKIC8, NELL1, NUDT12, NEK2,
MTMR4, GDF11, KIF22, SCARB1, PRG2, AKR1B1, S100B, SERPINH1, MCM4, MBOAT1, UQCR10, CENPK, HLA-DMA, ETV5, MCC, PSME2, PBK, PPIB, KIF4A, ASPM, AIF1L, AKT1, PSMB3, IQGAP3, LAMTOR1,
ATP5MF, IFT70B, RASSF3, GFM1, DYNLL1, TKT, RCAN2, NAP1L4, IDH1, KIFC1, CENPI, RBX1, SAMD4A, DTYMK, MMAB, BDH2, TROAP, PAQR8, TRAP1, RAB5C, UNG, HIGD1A, SPIDR, COQ3, NUDT5,
CLSPN, LGI3, RAD54L, EXTL1, DENND2B, FAM120C, CCT5, MXD3, TIMMDC1, MAP10, HOXA3, QARS1, ST8SIA1, PRAME, PDE7B, GET3, PIGS, PPT2, HMGB2, UBL7, CDK4, TUBA1B, EYA1, HLA-DRB3, LIMK2,
EXT1, CCDC121, TRIP13, LRIG1, ACY1, TGFBR3, TIMP2, PI4KB, LDLRAD4, EXTL2, ST6GALNAC3, CD99L2, NPR2, SNRPD2, DHRS3, RNF157, SLC5A12, GBP1, TNFRSF21, CENPP, SRSF10, BPGM, PLSCR1, COX4I1, VAMP8,
SRRT, RPL39L, NCALD, DAG1, TMEM106C, SDCBP, ATXN10, LRATD2, BPNT1, CHURC1-FNTB, ACAD9, CUBN, PARP1, ATOH8, PCDHB5, NNT, SPC24, GSN, GINS1, COL16A1, NRP2, HTR2B, PCDHB8, GAS2L3, FAU,
NAGLU, NHP2, RARB, PGF, CHRNA6, TALDO1, TRA2B, PHF19, MATN2, KHSRP, PLEKHG3, CALM3, ESRP1, EEF1E1, CNDP2, PIR, FANCG, ANKRD45, FAM167B, GJA1, TBC1D7, TCF19, CADM3, DCTPP1, KNSTRN,
THEM4, HNRNPF, COA3, H2AJ, SNRPA, CSRP1, ADGRG6, NHSL1, ENPP2, RRM1, RACGAP1, COPS6, DIAPH3, COXFA4, AEBP1, ITGA10, PCYT2, PRDX5, SRSF1, ARMC6, PRC1, TMEM97, HELLS, RENBP, SNRNP25,
FXYD3, GPM6B, SERPINA5, ACTR1B, GLDC, PPIA, PSMC1, DAPK1, SLC18B1, NDUFS3, HMBS, MCM3, LAMB1, EIF5AL1, DEPDC1, PLEKHA5, TRIM69, MPZ, DCTN3, SRSF9, NDUFB11, NCAPG, MRPS14, NID1, CHCHD2,
WFDC1, MANF, TMCC2, ITPKB, ALDH16A1, UQCRQ, DDX39A, ALDH7A1, TGFBI, TYMS, DLX1, DHX9, CIITA, SCD5, EFEMP1, NLGN1, ATP5MC1, FOLH1, TF, TSFM, PRMT7, NCAPH, NIPAL3, FEN1, HDHD2,
MAGEA6, ITGA9, ATP10B, TM2D2, RBMS3, MYH10, GLB1L, ZWINT, ST3GAL5, STAT6, TMEM109, QDPR, SDHC, ELP6, MCM7, MCM10, MRPL14, PKNOX2, SACK1D, SGCD, TANC1, CIAPIN1, CDC25B, KCTD1, ARPC1B,
FRRS1, PLP1, MKI67, CAPZB, TARBP2, RORA, ATP5MC3, PPM1K, APH1B, RNPEP, UQCRC2, RBBP7, VPS72, ANXA6, DEPDC1B, ETFA, RAB34, SOAT2, ST3GAL6, ENOPH1, PPIP5K2, PPP5C, TACR1, SRSF7, HYOU1,
GCDH, HMGCS1, CREM, FAABTP, CTSK, PPIC, KIF23, RPS6KA2, FDFT1, PSMA7, FAHD2A, DDB2, NDUFB6, SLC25A17, TMEM98, PI15, C1orf216, BNC2, NPPC, PPP1R12B, DHCR7, KIF20A, FOXM1, PIF1, CTNNB1,
BCAS3, MYBL2, PSMB5, SMARCA1, JPT1, ARHGEF39, ARPIN-AP3S2, LRRC45, WDR46, MAGED2, VAMP5, CS, NDUFA2, TUBA1C, SLC25A5, CDKN2C, CD200, GMNN, CSF1, GYG2, BIRC5, ALYREF, SAPCD1, H2AZ1, VANGL2,
SORD, DERA, PSMA2, VPS26B, LMNB1, PPM1G, ADGRA3, MARVELD1, TRIL, TUBA1A, ZNF704, GASK1B, RFX5, AHSA1, LPCAT1, SLC45A2, EBF3, VPS52, C8orf88, LDLRAP1, NHLRC1, HEYL, VCL, KIF2C, PDIA5,
MICOS10, DSN1, TUBB, MVP, CPNE1, RNF175, CA8, MITF, CCNF, ACACA, SOAT1, GLRX5, SLC23A1, IFITM1, DKK3, SEMA6B, LPAR1, DHRS11, MCM6, BEX3, TTC23, PCOLCE, GALM, PHTF1, NDUFB10,
NCAPD2, EVA1A, SLIRP, SYCP2, KAT2B, BAHCC1, EHD3, GRIK3, CHST14, MAP2K6, PLXNC1, SCARA5, SERPINA3, CHST12, PSRC1, F2R, HOXB4, PSMD4, MAP3K3, HLA-DRB1, P3H1, TTF2, RPL31, CCNB1, HLA-DOA,
METAP2, MGAM, CIAO2A, SERF1A, TRPM8, RNF145, NIPSNAP1, FAM78B, NDUFA7, TYRP1, MCAM, TPMT, SLCO3A1, IFT88, SNRPF, FAH, AURKA, ECM1, CYREN, MCM5, CAPN3, SELENON, PRIMA1, P2RX7, NDUFS5,
TOP2A, LXN, MOB3B, RCC2, IDH3B, PSMG3, AKAP6, ADA, TUBB4B, GOT2, SLC26A4, PIMREG, BUB3, GNG7, NTHL1, CLASP2, MAGED1, ARHGAP19, CALR, BAALC, GK, PCDHB6, ITPRIPL1, LRP8, GNPTAB,
RBMXL1, CIP2A, DHCR24, LGALS3, POLR3K, ATOX1, HEG1, NDUFS6, ALAD, IFFO1, ITGA4, RAB32, WDR77, ERCC2, LDLR, GPR37, CCDC71, PRR11, ERH, HSPA2, GSTK1, CERT1, HJURP, ATP8B2, CDCA2,
FCGR2A, BUB1B, ACLY, PCNA, INTS9, PPA1, TIMM50, ENPP1, TMEM177, MELK, POMGNT1, MDH1, OAT, GBP2, NCAPD3, PLEKHB1, JADE2, TBC1D14, OLFML3, GRAMD2B, RASSF4, STX7, CDC45, NXPE3, GALNT6,
SAMM50, CYP27A1, HSD17B10, IFI35, NUP107, TBC1D1, POU3F2, ALDH1A3, ASB9, PSMB4, HSBP1, TOMM40L, ADCY8, ANKS1A, SLC24A5, L3HYPDH, PATZ1, SESN3, PIGK, ITIH6, TRUB2, HEY1, OXCT1, SREBF2, NDUFB9,
ANLN, TRIM63, ANGEL1, CDCA7, HDAC1, UBL5, OSTF1, VPS36, SELENOW, GYPC, SAMHD1, TRPV2, RIPOR2, NUSAP1, HNRNPL, COL5A2, NAGA, GPR180, ARSI, FARP2, ITPK1, ARHGAP18, DAAM2, NUTF2, HLA-DMB,
APH1A, SSH2, SASH1, LZTS1, CDCA4
